# Taltirelin

Organism: Homo sapiens
Source: Enrichr library LINCS L1000 Chem Pert Consensus Sigs
Set type: genes differentially expressed after treatment with a drug or compound
Resource: https://maayanlab.cloud/sigcom-lincs/#/Download

Up-regulated or higher (245):
AASDHPPT, ABCG2, ABHD6, ACKR3, ADAM10, ADGRG2, ADGRG6, ADRB2, AHNAK2, AHSG, AK4, ALCAM, ALDH1A2, ALDH7A1, ANOS1, ANXA1, AP1S2, AQP3, ARHGDIB, ARHGEF3, ARNT2, ASAP2, ASPM, ASXL2, BAMBI,
BBOX1, BCAT1, BCL11B, BEX3, BHLHE41, C4BPA, CAAP1, CAP2, CASP10, CBR3, CCDC86, CCP110, CD1A, CD44, CD69, CD93, CDC27, CDKN1B, CDKN2A, CENPE, CEP170, CHN1, CLEC2B, CLGN, CLU,
CNOT4, COG7, COTL1, CP, CRABP1, CRABP2, CRK, CSE1L, CSGALNACT1, CSRP2, CXADR, CXCL6, CYP26B1, CYP4B1, DCLK1, DCT, DCX, DEFB1, DEPDC1, DIPK1A, DNMT3A, DOK5, DPYSL2, EFEMP1, EGLN3,
EML4, ENO2, ENPP1, EXOC5, EXT1, FABP5, FABP7, FADS1, FAM13A, FAR2, FCGBP, FEZ2, FN1, FNBP1, FRZB, GABRE, GIMAP4, GIMAP6, GLDC, GNAQ, GNAS, GUCY1A1, GUCY1B1, HBB, HCK,
HMGCS1, HNMT, HOXD1, HSD17B6, IDE, IDO1, IGFBP1, IKZF1, ITGA4, ITGB2, ITPRID2, JPT1, KCNAB1, KCTD12, KIF14, KMO, KYNU, LAMA5, LAMP3, LIMCH1, LOXL2, LRIF1, LRP8, LSM5, MAFB,
MAMLD1, MBP, MCAM, MICB, MLLT3, MMD, MMP10, MN1, MNDA, MS4A4A, MTUS1, MYO1B, NAA40, NBEA, NCF2, NFIB, NR4A2, NRIP1, OLFM1, OLR1, OXA1L, PAPSS2, PBX3, PDE4B, PEG10,
PFDN4, PFN2, PIK3C2B, PIR, PKIA, PLAC8, PLK2, PLPPR4, PMEL, PNMA1, PODXL, PPP1R3C, PPP2R5E, PROM1, PRPF4, PSMA7, PSMD10, PTGER4, PXDN, RAPGEF5, RARRES1, RBL2, RCBTB2, RCN2, RDX,
RNASE6, RND3, RNF38, ROBO1, RPL39L, RTN1, RTN3, S100A8, S100A9, SAMSN1, SAP30, SCYL2, SELE, SERPINB4, SGK1, SIK1, SLC25A46, SLC2A5, SLC35F2, SLC38A1, SLC39A8, SLC5A6, SLC6A3, SLCO1B3, SMC1A,
SOX11, SPINK5, SPP1, SRGN, ST3GAL6, ST6GAL1, ST8SIA4, STC1, STEAP3, STOM, STS, SUPV3L1, SYNM, TAF9B, TBC1D8, TBXA2R, TF, TFAP2C, TFPI, TGFB2, THAP11, TM4SF1, TMEM131L, TMEM45A, TMSB15A,
TNC, TNFAIP2, TNFAIP8, TOP2A, TPPP3, TRIB2, TRIM29, TRIM44, TUBB, TXNDC9, TYRP1, UCHL1, UCP2, WT1, ZC3H13, ZEB2, ZFPM2, ZNF423, ZNF512B, ZWILCH

Down-regulated or lower (248):
AAMDC, ABAT, ABCC5, ACADVL, ADAP1, AKR1C3, ALDH6A1, AMDHD2, AREG, ATP8A1, AUTS2, AZGP1, BMP2, BPHL, BSG, BTG2, C2CD2, CALB1, CAMK2N1, CANT1, CAPN1, CCL2, CCNB1IP1, CD164, CD19,
CD79A, CDC34, CDIPT, CEACAM5, CHMP6, CHPF, CLIC3, COL16A1, COL6A2, COPE, COQ8A, CRISPLD2, CST1, CST3, CST4, CXCL2, CYP11A1, CYP17A1, DACH1, DCN, DIRAS3, DKK3, DLX2, DNAJB2, DNAJB9,
DSP, DSTN, E2F2, ECHDC2, ECI2, ECM1, EEF1A2, EGR3, EIF1AY, EIF2AK3, EMILIN1, ENC1, ENTPD6, EPHX1, ERCC1, EREG, FAAH, FAP, FAXDC2, FGF9, FKBP10, FKBP11, FOSL2, FSD1, FXYD3,
FZD5, GATA4, GDF15, GLUL, GNA11, GNG7, GPER1, GPX4, GRB14, GRINA, GSTO1, GULP1, GYPC, GZMB, HAS1, HDAC5, HEPH, HERPUD1, HLA-DMA, HLA-DMB, HLA-DPA1, HLA-DPB1, HMG20B, HMGCS2, HMOX1,
HOPX, HOXB6, ID1, ID3, IFI35, IFITM1, IGBP1, IGFBP5, IGFBP6, INHBA, IRF7, JCHAIN, JMJD6, JUNB, KDELR1, KLF5, KRT19, LAMA2, LAMP5, LEF1, LGALS3, LIMA1, LIN37, LRBA, LRP10,
LRRC17, LSR, LUM, LZTS3, MAP2K2, MAPKAPK2, MBOAT7, METRN, MGAT4B, MICAL2, MLPH, MME, MMP9, MRC2, MRPS12, MSX1, MT3, MYL2, NAPA, NBEAL2, NDRG1, NDUFA3, NID2, NOTCH1, NPC2,
NUCB1, OAZ1, OPTN, P4HB, PAEP, PCNT, PDE4DIP, PDGFRA, PDZK1, PER1, PHF11, PHLDA2, PHYH, PLD3, PMM1, PNKP, PNPLA6, POLD4, POLR1D, POLR2I, POU2AF1, PPARG, PPIF, PRDX2, PRKCZ,
PTK2B, PTPRE, PYGB, QPCT, RABAC1, RELB, RFTN1, RNF128, RPS4Y1, RRBP1, RUBCNL, S100P, SCG5, SCGB2A1, SCNN1A, SCYL3, SDC4, SERP1, SERPINB2, SERPING1, SESN1, SFRP1, SFRP4, SH3BP4, SIRT3,
SLC12A8, SLC19A2, SLC67A1, SMAD7, SMARCB1, SNAI2, SNAP25, SND1, SPHK1, SPINK1, SPOCK1, SPOCK2, SRPX, SSBP2, ST6GALNAC2, STAR, STIMATE, STK10, TAF15, TAGLN, TBX3, TCIRG1, TCL1A, TCN1, TESC,
TFF3, TGFB1, THBS4, TIMM9, TLE2, TLE5, TMBIM1, TNFRSF12A, TNFRSF17, TNNC1, TNNC2, TRIM22, TSPAN13, TSPAN8, TYRO3, UBXN6, VAMP5, WIPI1, WNT5A, XYLT1, ZBTB16, ZDHHC11, ZNF91
